Set: CB-16-SY72_0.1uM
Species: Homo sapiens
Database: Harmonizome dataset NIBR DRUG-seq U2OS MoA Box Gene Expression Profiles
Description: Dose=0.1uM, Halofuginone, glutamyl-prolyl-tRNA synthetase inhibitor targeting EPRS1 (Novartis, 456390)
Link: https://pubchem.ncbi.nlm.nih.gov/compound/456390
Set type: drug perturbation
Association: gene-drug perturbation associations by differential expression of gene following drug perturbation
Measurement: gene expression by RNA-seq

Increased expression (1154):
IL33R, UPP1, EIF1, CXCL8, CPAMD8, TAGLN3, SLC3A2, MYCT1, ARL14EPL, CLIC1, PFN1, TNFRSF12A, CD63, ATP6V0B, TMBIM6, KRT18, PFDN2, SLC25A21, TRIB3, MYL12B, EIF3C, KLRC3, MRPL58, GCNA, VGF,
MAP1LC3B, SNAPC1, PEA15, EIF3D, YBX3, TAC1, IL1A, GALE, TKTL1, RPL19, CDPF1, KLRC2, STMN4, PCID2, SPRR2D, CCDC50, MAP1LC3B2, LARP6, DDIT3, RAB32, MYC, SLC1A5, INSC, GADD45A, CEBPB,
CCND2, INSL4, TPM2, MCL1, PHC2, IL11, RAMP3, NUPR1, AIMP2, YIF1A, TMEM205, CEBPG, ABCC9, BEX2, PTGS2, MTLN, TOMM34, HLA-A, ATF4, KRT10, PPIF, IL32, EMC6, ZPR1, PHLDA2,
CYSTM1, EIF3I, FRMD6, POLR3D, SDC4, LAMB3, PPP1R15A, MAFF, OCIAD2, AUP1, ARC, CDC42EP1, SESN2, RPL15, SQSTM1, RPL4, RNASE1, SYP, SDSL, SMDT1, STK40, IRGM, MYL12A, EPHA2, PSMD2,
RNF39, CALCB, MTCH1, TSG101, CREB5, PSMD8, CIAO2B, PSMB1, EIF3K, CIRBP, MCFD2, ASB1, AK2, EIF3M, NOL7, ANXA1, HSPA9, BCL2A1, EGR4, GPN2, GTF2A2, KCNG1, TIMP1, AREG, BUD31,
ATP5PB, TRPV2, ZFAND2A, KIFC3, HLA-B, SPHK1, LRRC59, DHRS2, NFKB1, ZNF655, ARPC2, GOSR2, ARHGEF2, PSMD9, CNBP, PVR, SERTAD1, RYR2, RPL36, TNFRSF10B, RBCK1, AEN, RNF181, TAX1BP3, GOLT1A,
RAB10, CDO1, NR1D1, EEF1B2, SCAF1, COX5A, PITPNB, MED10, BAG1, SLC25A5, SPX, PYCR1, STX5, HLA-E, NDUFAF2, EIF2S1, WDR45B, TSLP, MAGEA1, SERF2, PNO1, FAM241A, HRNR, NOP16, NAT9,
RNF7, TXNIP, RELB, EMC3, RPN2, UBE2D2, ATG101, GMNN, PSMA7, NFKBIE, NELFE, FAM110A, TMEM190, NTMT1, SYNE1, ZFAND3, VSTM1, LETM2, GPANK1, ARL14, RPL12, SH2D4B, IER2, WDR45, RAD23A,
RELT, ECI1, POLR2C, NACA, CXCL3, COTL1, SPNS1, KHDRBS3, RP9, FOXD1, BOLA3, EDF1, ALOXE3, NDUFC1, DNAH10, DDX56, E2F4, ERVK3-1, BUD23, TOMM5, DGUOK, PDCD5, FHL2, SMAGP, CTNNAL1,
ATG12, NPPB, FOSB, AATF, DUSP12, CUL4A, ARRDC4, QSOX1, XBP1, NOP58, PIM3, RPS2, ARF4, STOML2, NFKBIB, APOBEC3B, TNF, TAF9, ZNF622, TIMM9, KRT7, DNAH17, NBEAL1, ERGIC3, SUB1,
KRT17, IL24, IL23A, TXNL4B, GTPBP2, SFT2D1, TIMM13, EEF1E1, CDC37, FOSL1, OLAH, SLC43A3, LY6K, NFKBIA, YKT6, CMC1, FXR2, CSRNP1, ADAMTS17, CORO7-PAM16, PSMA5, TNFAIP3, KDM7A, KDSR, SLC6A8,
CD274, ARPC4-TTLL3, NDUFC2, MAFG, ARFGAP1, SELENOS, PXDC1, MTHFD2, PTPRN, SEC61G, CFAP58, CNN1, RND1, LTAP1, MLC1, DDAH2, DMAC1, NR4A3, UFM1, DGKI, C19orf25, NDUFA11, DDX27, CLVS1, MMP10,
EIF3H, CATSPER1, TAF13, ATP1A4, YRDC, COPS3, NKIRAS2, RBM8A, EIF3J, COPZ1, ABCB1, SNRPF, CDV3, POLR1E, TSTD1, XAGE1A, ATG3, SLC35G2, MS4A4A, CSAG3, DUSP2, COA4, PSMD7, DMKN, SNAP29,
NIFK, PPIB, PLK3, POLR3C, LDLR, TIMM10, RASSF1, VASP, STX3, VMA21, MRPL54, MRPS15, KLF15, UNCX, GABARAPL2, TMX2, EMP3, EIF2S2, MRPL21, PMAIP1, TTC9B, MILR1, RAB5IF, FRG1, SARNP,
NDUFB4, BLVRB, PA2G4, RPL26, COX19, RBM39, CSNK1D, AHCYL1, BCL7B, CHGB, GPATCH4, MRPL51, NDUFA6, MSRB2, PIGBOS1, TOMM40, DR1, ARMC10, BOD1, SERP1, RHNO1, TEX261, RNASE7, LGALS3, UBE2M,
PSMD4, ZFYVE27, GDF15, ATP6V1D, NDUFA13, FKBP9, DCUN1D5, VEGFA, STRN4, PNPLA2, RAB39B, RNF114, TNFAIP1, EGR2, EVA1A, TFE3, PTS, GLIPR1, SLC38A1, LSR, CLDN1, SLC35F2, HSPA14, YWHAB, NEURL3,
CYCS, C11orf24, CSRP1, MID1IP1, MAGEA4, EIF6, SRP19, CCT6A, GATAD1, CAMTA1, EXOSC3, ELOC, ACADVL, ADAMTS16, WDR46, UBE2D3, DDX10, FIP1L1, EXOSC1, SERINC3, ERO1B, CD163L1, PINX1, IFRD1, CRABP2,
TMEM147, FAM107B, HEBP2, CCL20, SIKE1, PIP5K1A, LLPH, MRPL10, NRIP3, PQBP1, METTL5, RPL10L, SLC25A19, DAZAP2, PSME2, SMURF1, GPR3, SPINK1, MTCH2, PABPC1L, BTG3, WDR1, PSMB4, ULBP2, BTG1,
GSTO1, TRPV3, GNG12, GNL1, MPC1, RND3, RRP9, TARDBP, UBE2Z, RALA, PSMB2, DPF3, YIPF6, USP36, TXNL1, CSNK1E, NAA50, ARPC5L, RFLNB, CERS6, OLA1, CT83, GDI1, EXOSC5, GABARAPL1,
HMGCL, CPLX1, RSL24D1, HACD1, MRPL13, CTNNA1, GPAA1, LSM1, CKS1B, NANS, MRPS16, MAOA, TRIML2, FLOT1, METAP2, RNMT, COX17, ROBO4, MAP2K3, ZNRD2, PDRG1, TRIP6, CGGBP1, RSRC2, COX20,
YIPF4, TPD52L2, TMEM208, GATAD2A, THOC7, DGKD, RCN1, MUC5AC, NLE1, RNASEH2A, NCOR1, MMP3, NFKBIZ, COQ10B, ZNF787, MXD1, HSPB8, MAFK, ORC6, RPL26L1, UBIAD1, IL6R, COMT, CERS2, EMC8,
RXYLT1, CIB1, HBEGF, MRPL18, UCK2, DSEL, VWF, FLNC, ZFAND1, POMP, FRG2, NACA2, GHITM, RGS20, PYURF, COL17A1, CCNB1IP1, PTRH2, SPNS2, KCMF1, PPP2CB, MPC2, ATF3, COA6, PACSIN2,
ETF1, CSF2, TMEM198, DDX19B, SLC25A32, UCHL3, RER1, RFTN1, KCTD5, PLEKHM2, FRG2C, PSMG2, CNIH4, OSER1, HNRNPH3, NDFIP2, PPY, UAP1, SLC7A11, MMADHC, FSTL3, NTRK3, ATP5MG, EIF3G, SLC25A25,
SDHAF1, SAT2, PDAP1, DDX5, BDNF, SRF, STYXL1, TEF, PPP1R2, ITGA6, GART, RBFOX2, GLRX2, BAIAP2, RNASEK, NASP, CCNI, FRMD4A, AIMP1, TMEM11, AAGAB, LIN37, ORMDL1, SLC9D1, EIF1B,
TRAF1, PPIE, IL6, UTP3, MARCO, TRIM44, SH3BGRL2, JOSD1, CLTA, ACAP1, MED30, ITGA5, CHIC2, PI4K2A, MRPL40, PPP1R35, SLC25A33, OSCAR, TOX4, MRPL20, SLC39A14, SSR3, SRSF10, CAMTA2, RAP1GAP2,
XAGE5, CEBPZ, NME1, UBE2E1, SAMD4A, PAWR, ACTR1B, PARP6, PTP4A2, TUFT1, TPT1, DHX34, ODF2, CLTB, MTHFD1L, MRPS17, ZNF749, EGR1, PITHD1, DRC2, TIMM44, BET1, SRMS, VAMP2, RMDN3,
MCTS1, RALY, ZFP36L1, NMNAT2, FARSB, HERPUD1, APH1A, PRDX5, LRRC37B, ACTN2, VAV1, SLFN5, RASGRF1, N4BP3, BAK1, UBALD2, SLAMF7, MDK, NDUFB8, CHMP4C, ZNF697, DPF2, ZNF222, TADA3, SCRN1,
VAMP4, CSNK2A2, ISG20, SFTPA2, PPP1R1C, EXOSC4, DNAJA3, EIF2B5, PTPN1, ITPRIP, PRELID1, OTUD5, TCN2, MPLKIP, ATP5MC2, ASNS, MMP19, CCNL2, MRPL24, ALDH18A1, BID, PELO, SEC14L2, EFL1, EPCAM,
ERICH1, MPV17, DDX50, VPS4A, MAPK10, ANOS1, CREBRF, REEP5, DCP1A, ARMCX5-GPRASP2, EMD, SNRNP27, SCAF4, COQ9, PASD1, NDUFAB1, ABHD2, ADPRHL1, SH3GL1, SPCS3, PES1, IGFBP1, COPS5, LGMN, DKC1,
SKP1, BMP2, SBDS, RDH12, COX7A2L, SLC25A38, NIPAL1, ETS1, RTRAF, CCDC174, PARD3, FURIN, IDH3B, YME1L1, TNFRSF9, TMOD1, CYTH2, TMEM14B, FAM86B2, EIF2B2, RPF1, KDM6B, FOS, ETV5, ATIC,
ANXA5, UBE2D1, VMA12, MT2A, RUVBL2, KPNA4, RBM27, PER1, CELSR3, C12orf75, ZNF433, FGF13, PARVA, SMIM19, PHF21B, BCAS2, WRNIP1, WIPI1, TXNL4A, B3GNT5, FOXC1, ADGRL4, NFKB2, MCRIP2, WT1,
TMEM18, MYO5B, CT45A10, PIGT, UBXN6, DDX49, RPAIN, SMN2, RNF10, PISD, TTC32, CMC2, CHCHD1, SEC11C, SLC2A1, ACHE, ARF6, TATDN1, SLC22A15, POLR2D, PRKAB2, C12orf42, RRAD, PLEKHJ1, MRPL39,
ADIPOR1, ANKLE2, SLC7A1, BZW1, GTF2F2, PLA2G4C, SLC52A2, UBQLN1, COL12A1, ZKSCAN1, SEC23B, IGF2R, NOAZFP, CLCN3, AXIN1, KLF10, ZNF384, TRIM25, LOC102724023, XPA, GTPBP1, IGF2BP2, TUBE1, MAEA, TMEM151B,
SRPX2, BTF3L4, SLC39A1, SH2D5, DPH2, VRK2, TPM4, ALG3, PPM1E, TAS2R14, ENOPH1, KLB, CA2, RAET1L, PER2, SLC20A1, SGSH, DCAF12, MYH2, COMMD1, DHRS7B, FKBP5, MRPL47, DUSP3, TIPRL,
DERL1, DDX39B, FBXL13, CNPY2, BLOC1S2, MAGEA3, NPC1, FLII, METTL22, EIF5, EMC1, RFPL4A, TEX10, MCCC2, PINLYP, SLC22A1, CENPN, GRK6, LIF, MAGOHB, DYNLT3, IFFO1, RACK1, EPAS1, HPCAL1,
BIRC3, HDGFL3, TMEM185B, EIF4A3, PUM3, DNLZ, DNAJC2, TEX30, SPAG9, AKIRIN1, SLC7A8, NGF, LAMTOR5, TSPYL2, SCAF11, MAD2L2, FDX2, MRPS30, PPIL1, STX11, COBLL1, PIN4, ERRFI1, ETV4, RPL32,
BEND7, PBDC1, EML2, PARL, C8orf88, OPTN, NXT1, TMEM14C, RRAS2, CLN6, MSRA, DCAF13, PDCD11, TAF10, TMEM161B, ZNF569, MIOS, RAD51C, SACK1G, ZMYND19, AP3D1, INPP1, MAX, SUCLG1, ENSA,
RDH11, YPEL5, FGF1, CENPW, C3orf52, UGDH, TAF1D, PYCR2, ITPR2, NIT1, ARL8B, NR2C2AP, DPH3, OGFOD1, ATF5, PSMB3, BFAR, RBM4, GCAT, DNAL4, C6orf58, POLR2I, MCTP1, SERPINB8, GAR1,
CHLSN, ASAP1, B4GALT2, SERPINE1, PSMD14, ITGAM, IFT57, AVPI1, NCBP2, SYNJ2, TP53I13, RPS18, NFIL3, PLGRKT, NOP10, HCN1, MIF4GD, CEP76, DOT1L, MTA1, CLK3, ADAMTS6, SURF6, CYLD, ICA1,
WTIP, ANKRD42, TSPAN2, RCC2, SUPT4H1, DNAH3, MRPL32, PSMC3IP, ZNF853, GSK3A, SSR4, ANXA7, ELOVL7, SWI5, ATP6V1E1, NSMCE2, SETX, SURF4, AKAP12, ATP5F1C, ZNF550, SCMH1, PAM16, ZNF44, TMED2,
RFK, ENAM, GK, ABHD16A, SH3BGRL3, HEY1, ZNF239, MRPL52, SALL3, ZNF773, DGKH, PCMT1, CHCHD7, CPEB1, EEA1, NAA20, ZDHHC4, SEC61B, DLGAP4, OSGIN1, ISL2, PCNP, PTGES3L-AARSD1, RNF19B, SINHCAF,
MATN1, ZNF703, SUN3, BLOC1S1, PIEZO1, ECHDC1, CHMP1B, HNRNPAB, PRMT1, RNF145, NATD1, VEPH1, HGS, FAM174A, BROX, FZD8, CYTH4, STXBP6, NFKBIL1, SAP30, CHMP4B, SHLD3, RERG, HPS1, BCL2L13,
SLC75A1, POLE4, ELL2, ZNF280C, VSIG2, CNDP2, YTHDC1, RAB13, SLC2A3, SMIM26, RANBP9, TP53RK, HEXB, NABP1, RAB9A, IDH3A, MIB1, PABPC1, EIF2B3, LUC7L2, TFPI, TRIO, BTN3A3, HNRNPU, CFAP298,
C1orf50, SRPRB, ABCG2, SMIM13, MED19, CCDC181, SF3B6, BBS7, NDUFS4, FXYD2, RWDD1, MUC12, ARG2, ARID3B, CPNE4, C9orf85, CTF1, KIF13B, NAA10, ATP6V0A2, SAMD4B, TIMM8A, PRR20G, LSM12, MFSD2A,
B3GNT2, SERINC1, DLGAP1, DUSP5, COA8, PPP1R14B, EGFL7, ATP13A3, PTHLH, UTP18, OCA2, TXNDC17, CD164, TRAF4, DESI2, ALDH1L2, THG1L, VTI1B, PPP4R4, ZNF410, GSPT1, PTX3, BRSK1, ERN1, DAD1,
NUP107, ANKHD1, AP3S1, VGLL3, PTF1A, FNTA, MIS18A, RNF24, SLC35B1, UBE2A, FAM120AOS, DUS4L, NUMB, TSLIG1, FCHSD1, GNG5, PTPRH, UBC, UFL1, CT45A8, MRTO4, MAPK6, TFPT, MLF1, PTRH1,
MBD1, ARPC3, TAF4B, FUBP1

Decreased expression (1398):
HSPA1A, TUBB, TMSB4X, PRDX1, CRYAB, SERPINH1, PDLIM1, CCDC167, RPS10, PTRHD1, MAGED1, PAFAH1B3, NTHL1, GSTM4, TGM2, HAPLN1, CDCA3, JPT1, PDXK, TMEM160, RPL34, RPS28, MRPS34, FADS2, RPS15,
RPL18A, HSPA8, SCD, HSPB1, TUBB4B, RABAC1, PCLAF, CLPTM1L, REXO2, TPM1, CENPM, TRAPPC1, NPC2, PRAME, DNAJA1, P4HA2, GSN, TSPO, XRCC6, RPS17, CISD3, DAG1, EDN2, NDUFB9, CALR,
SDF2L1, CNPY4, MVP, PGK1, COX8A, LOXL1, RPS29, THY1, CBX2, BMP4, LAYN, SNRNP25, TWF2, NDRG3, MYDGF, CCDC85B, FSTL1, TACC3, QPRT, CENPX, PCOLCE, LAMTOR4, BIRC5, ACTG1, DBI,
GSDMD, KIF20A, SSC4D, KRT75, FZD2, CYB5A, AP1S1, PLOD1, NDN, SMIM29, MPST, RBP1, AHNAK2, CPA4, ERG28, PSRC1, DNAJB1, ZNHIT1, SNRPC, SAC3D1, PRMT2, FDXR, NREP, KRT81, GSTK1,
TMEM109, LAGE3, TEDC2, PDZD2, ANXA6, GPX1, STX10, CCDC80, CBR1, RTL8C, TRIM16, MRPL14, RNPEP, SUMO2, PRDX2, MYL9, SCRN2, RPL23A, C12orf57, POLR2E, PGP, RPS14, GM2A, TUBA1B, APEX1,
LGALS3BP, CCDC102A, VKORC1, ELOB, RPL27A, CMBL, OLFML3, PINK1, LPCAT4, DEF8, TMSB10, GAMT, POTEF, ROGDI, MVB12A, TECR, NDUFA3, TK1, TUBG1, CLDN4, UQCR10, EIF4E2, CSK, TNNI3, LDHA,
CDKN2C, ERI3, NDUFS2, PTOV1, RPS3, RPL23, SH3D19, BRD3OS, GPC1, UBE2C, AKR7A2, ARHGEF39, CRTAP, HYAL2, CDC20, MMACHC, ATOX1, VPS72, S100A2, TCF19, NME3, ATP5MC1, RRM2, RNF138, IDH2,
LRIG1, RPS23, CNFN, COMMD4, NAA38, NEK6, LOXL4, RTN4R, DEPP1, AP2M1, HIGD2A, CRIP2, NRM, FAM114A1, NNMT, FSCN1, TBCD, METRN, MAGED4B, TNNT2, SDC1, POLD1, GALK1, AHNAK, CARHSP1,
FHOD1, ECI2, MUSK, MED25, C1orf198, FBL, ARL2, NDUFA8, NES, SCARA3, TRMT2A, UBB, STMN1, BEX3, ARL4C, POLR2J, ANAPC11, CAV1, MBOAT7, TMEM9, POLR3K, HCFC1R1, DHCR7, COMMD9, NME4,
KRTAP2-3, FXYD6-FXYD2, PLPP2, CAMK2G, AK5, MFAP2, IGFBP6, ANXA8L1, ASAH1, TMEM37, HDGFL2, RUSC1, STEAP3, SERPING1, TROAP, ADD1, TSEN34, CCDC9B, SNRPN, FOXP1, CTSB, SYNGR1, ECH1, DLGAP5, SZRD1,
OBSL1, MYL6, ANXA11, PIF1, CYB5R3, MRPL41, UBE2L3, RPS9, CSE1L, SUPT5H, USP5, CD70, PRXL2B, UBAC1, PARK7, PFDN1, TACR1, MARCKSL1, PLCXD1, TXNRD1, TPI1, NCAPD2, PIKFYVE, KDELR3, SLC22A17,
RPL29, COX5B, MXD3, YWHAH, CCDC28B, S100A4, UQCC3, NUP62, ACKR3, A1BG, AURKA, ZMYM3, UBE2L6, MGST3, GLB1, NCAPH2, IGFBP5, GINS2, KCNJ3, RPL7A, VPS28, TUBB2B, COL16A1, RPS11, PTGES2,
ALDH3B1, FOXS1, DPYSL3, TMED9, CDA, MFAP5, MAP4, NDUFV1, NOTCH3, NIN, ALKBH7, CXCL14, BRAT1, L1CAM, HSPE1, HNRNPD, ZDHHC12, LHPP, SLC12A9, SLC33A2, ARPC1B, RASSF7, KIF3C, RIPOR1, CCS,
MIIP, F2R, RETREG2, UNC119, CAVIN1, SPARC, HCFC1, AGTRAP, AMIGO2, DDX54, MAP4K2, DIPK1B, WFS1, RNASEH2C, RPS4X, MVD, VDAC3, PTMA, SALL2, TIMP2, RPL18, POMGNT2, PDLIM7, B4GALNT1, AHSA1,
C1orf53, BIN1, GNPDA1, SNRPB, TUBB6, TPST2, CUEDC2, CIAO1, PDIA4, IFT22, NPRL2, ANAPC15, DMAC2, SPATC1L, NUDT8, VOPP1, EHD2, STK25, SREBF1, CCND1, SNUPN, PPP1CA, DGCR6L, CD81, TAGLN,
ACOT7, VCP, PLAT, IL18, PAPSS1, MCM3, RAD9A, WDR18, SNRNP70, GPX8, SOAT2, RRP36, CAP1, EBPL, DNAJC8, MELK, SEPHS1, RPL39, FASN, RTCB, FOXM1, NF2, PLCB3, PTTG1, CTSA,
NMU, MRPL48, PEBP1, KDM1A, NFIB, DYSF, JMJD7-PLA2G4B, KEAP1, FBXO44, MYEOV, P3H3, CTSH, NXN, SRPX, TMSB15B, LMBR1, FAM20C, MAGED2, POP7, NEURL1B, CENPF, NUDT2, SYTL3, CDK5, JUND,
SAMM50, SNX21, SLC25A10, EEF1A1, RPS26, PRPF19, KIAA0930, MCRS1, ARPC1A, GTF3C5, RAB34, SLC27A5, C1QTNF2, KCNN4, TCF7L1, ICMT, NIPSNAP1, CALM3, LAMTOR2, TUBA1A, PNKD, DHCR24, ZCCHC24, GRN, DOK1,
TPGS1, C19orf33, LAMP1, BCAR1, UCP2, C1QL1, SMAD6, MKI67, CALB2, SDC2, HAPLN3, IDH1, MIMS2, EHBP1L1, GAS2L1, CERCAM, TUBA3C, PARD6G, NOL12, AKR1B1, ARLN, ACTR1A, MRPL34, GNB1L, CPNE2,
DALRD3, PIH1D1, RPL31, ADAMTS12, LMCD1, CKS2, MRPS26, NME1-NME2, PLCD1, CALM2, HDGF, TMEM53, RIMS3, RAB26, STRA6, TMEM97, HRCT1, HDAC5, TIPE1, PACSIN3, COA3, NCKIPSD, NPPC, NCAM1, C6orf136,
FIBCD1, SIVA1, IRS1, KIF18B, MPZL1, THAP11, POLR2L, NDUFB10, TNNT1, PDK2, RBM3, IFITM2, PPP1CC, BCAS4, ALAD, APLP1, TOP2A, TGM1, RPS13, PARP2, GNAI2, CA12, ARRB1, RCAN3, P3H4,
BABAM1, EHMT2, CANT1, CPSF1, FKBP1B, SPPL2A, DHPS, SARS2, TPGS2, NEFL, CTDSPL, USB1, FDFT1, RAB7B, PFKM, MN1, ALDH16A1, PLK1, DMAP1, SPEG, TIMP3, TGFB1I1, CHST12, TMED4, FXYD5,
CTSL, FBXO2, CCDC3, PTK7, SEPTIN5, NDUFS5, TCF25, IMPA2, TRIM28, P4HB, KIF4A, SMARCB1, ABHD4, ALKBH5, B4GAT1, KANK2, CCNB2, CHCHD5, SAPCD2, CITED2, PDPN, MYL2, RAB8A, GLI2, CDIPT,
IFITM3, PDIA6, KLHDC3, ZCCHC17, ASIC1, VDAC2, MMP24, THEM6, HNRNPA1, SSBP4, SPTB, NUCKS1, BNIP3L, DBN1, RPLP1, ARL3, PPP4C, PIDD1, DPYSL2, NUCB1, ZSCAN2, SSNA1, AP2S1, KREMEN2, CENPA,
AMPH, NAP1L1, SDR39U1, LPCAT1, NONO, TSPAN17, RNF26, POLA2, KLHDC8B, SOX12, SPAG5, MOV10, POLR2F, HSPBP1, COX14, GPC4, ERBB2, ALDH3A2, ZNF32, WASHC5, ST3GAL2, PCYOX1, TMEM256, TGFBI, DBNL,
RPL21, SYNPO, TUBA4A, KIF20B, SRRT, RPLP2, SYTL1, ARF5, TOMM7, VIM, GALNT17, BUB1B, DDX17, ZNF90, SLPI, STARD8, EFNA4, TBC1D2, GPR162, ACO1, OGDHL, EIF3L, PPP1R13L, CYBC1, CCDC34,
CHTF18, ISG15, TBC1D1, SCO2, AKIP1, PAQR4, PCYT2, SH3BGRL, BOK, RPL35, TEX264, MTHFD1, RPL11, PLCE1, VEGFB, DKK3, THAP7, NOP53, TRAF7, HSD11B1L, DPP3, RAB11FIP4, MGAT4B, FOXO6, DNPH1,
MXRA8, EZHIP, SDHAF2, SELENOM, RAP2B, METTL26, CXXC5, MOB3B, B4GALNT4, MYPOP, SDC3, PTPN18, EI24, CST3, EVL, TNS3, REEP2, LRRC20, RARRES2, POLR2H, ACOD1, NSDHL, TARBP2, ADI1, MSRB1,
NDST1, CYB561, KHK, DDX41, PBK, CKB, ZNF71, NR2F6, MAPK12, CCDC74B, GNPTAB, UBL4A, FSD1, TMEM219, RPLP0, PROCR, WWOX, EPS8L2, LMNB1, EIF2S3, CDCA4, EDEM2, PIANP, DAAM2, PHLDB1,
KLC4, SMARCA4, UXT, POP5, ECSIT, GTSE1, SMARCD1, PPM1F, COX6B1, DCBLD1, ATP6V1F, SERPINB6, PXMP4, LAMA5, UBL7, POC1A, LDHB, HEXIM1, APOL1, NELFB, NPLOC4, YWHAQ, GRHPR, ABHD14A, CNN2,
KNOP1, PRR11, TBL3, EPHB6, TRIP10, FAM168A, RBFA, METTL17, MAN1B1, EPDR1, GNA12, TBC1D24, ALDH7A1, RECQL4, GTF3C1, IGSF9, GPS1, PHGDH, SUGCT, METAP1, ANP32A, TNS1, CDCA5, AMDHD2, PIMREG,
ADA, OST4, MAB21L4, ILK, AIFM2, SPACA6, PLIN3, CROT, MPRIP, MAP2K2, NAGA, EXOC3, PHPT1, UNC45A, AP1M2, ALDH1B1, R3HCC1, ALKBH4, FLNA, LRPAP1, POFUT1, FOLR2, TMEM238, LGALS1, FKBP1A,
MICU1, DTYMK, ADORA1, PAPSS2, SHMT1, C1D, NUMA1, ALOX5, BCKDK, EDIL3, VRK3, HDAC11, LASP1, MPG, ACD, UBA52, MRPS25, NIBAN2, ARL6IP5, RTKN, MOSPD3, ETHE1, ATP5F1A, HS1BP3, NDUFAF8,
HSP90AB1, THOC6, TNRC6B, SLC35B2, MANBA, YIF1B, COASY, TSR3, S100A6, CYB561D2, COL6A1, B3GAT3, KNSTRN, CDCA2, APEX2, PSMB5, RITA1, WNT11, CCDC24, CTSV, TRO, RPL41, COL1A1, PRC1, TAF6,
NUBP2, HAUS8, DDB2, NDUFA2, ARPIN-AP3S2, JMJD8, ARHGEF40, GLYAT, GADD45B, MAGI1, NDUFA9, SF3B5, ADD3, ESPL1, TTYH1, TMEM107, FUCA2, MORF4L1, CCDC107, VAMP8, CKLF, NADSYN1, MCM6, TTC1, FBXL15,
SEPTIN3, FIS1, DAB2, NRDC, LMF2, ZNF511, POLR1A, PARP1, RHOBTB3, MCM5, SEMA3B, NT5DC2, TYK2, POLR1D, JOSD2, TKT, RTN3, MED16, NDUFS8, CINP, CEP250, TLN1, HMOX2, SLC25A1, KRT80,
SF3B4, ANKRD39, MINDY4, PNPLA6, PRMT2IP, SAMD1, TCP11L1, MARVELD1, ZC3HAV1, GXYLT2, ARL6IP1, PKM, CDK2AP2, CSDC2, GNAZ, INPP5J, NOSIP, HACD3, TBC1D5, SUMF2, CD99, ATP6V0D1, FTSJ3, RAD54L, SHFL,
HR, TMEM106C, INTS4, STRADA, MICOS13, CKAP4, SHISA5, PALM, HAUS4, CLIC3, JUP, IFT122, EIF5AL1, ANKRD52, REX1BD, HYLS1, IPO4, RPUSD1, ITGA3, PLEKHG3, SNX5, PAF1, C1QTNF12, SLC26A6, EPB41L1,
SNTA1, CCM2, TAF7, CDC42EP4, SMAD3, TYMS, HDLBP, MMP14, RHOF, LACTB, GAS6, PRAG1, PRICKLE2, CBX7, MTUS1, RNF187, CCDC142, FAM89B, SLC2A4RG, PSORS1C1, FES, TCEAL2, CCNB1, NINJ1, SERTAD4,
CHST14, PODXL, NOL3, CREB3L1, RING1, SRSF3, IER5L, SOX9, AAAS, NBEAL2, CLEC11A, CKAP2L, CROCC, C16orf95, ITGAE, NEDD8, RUNX2, RBM23, PRR14, TXNRD2, KCNH2, WNT5B, GNB5, SPSB2, MRPL43,
TFDP1, PFKL, ZBTB45, LOX, RPN1, KATNB1, ARL4D, SLC27A1, CDK4, TIMELESS, PNMA6A, RAD21, PLD2, C22orf39, LY6E, SLC25A15, XPO1, DHRS4, CDC25B, SIPA1, PNKP, FOXRED2, PLAC8, MBOAT2, ERV3-1,
APOBEC3C, FANCD2, CPNE1, SNX7, IFI27L1, B9D2, NEIL2, VARS2, LMNA, DHX9, HRAS, PIP4K2B, AP4M1, FLOT2, DNM1, SLC44A1, TMEM250, FRMD5, DCPS, PPDPF, RIPOR2, IMPDH2, ERP29, SUOX, TPX2,
CACFD1, RPL30, ANO10, UQCRC1, TXN2, UBE2D4, FAM47E-STBD1, CBX3, CYTH3, LOC112694756, CTXN1, SYT17, IMPDH1, CD9, AURKB, TRIM3, ABCF3, CACNB3, ZFYVE19, TMPO, HMGB2, MICOS10, COMMD6, CCND3, CDC25C,
C1orf21, URGCP-MRPS24, RNFT2, ZFPL1, MLEC, SOX18, TMEM271, KCNIP3, NDUFB1, FDPS, OSBPL5, C20orf96, HSPA1B, BCAT2, LYPD6, ABLIM1, TNIP1, DTX2, HERC2, EPHB2, HMGN3, LCTL, JTB, CDC16, SEMA3F,
PGM1, ANAPC5, ANKRD13D, PCSK7, PRKCSH, CETN2, KRT14, BCL7C, BACE2, ARSI, MAP3K4, VPS51, CCL26, SUN2, HNRNPA0, PDE4A, TRIR, SMPDL3B, GALNT10, VPS26B, SPC24, IQSEC2, ACSF2, COL18A1, SPSB3,
COX6A1, OAZ2, CUTA, MACF1, VPS16, ADAR, UCK1, CD320, CYTL1, SF3B2, MRPS23, AOPEP, NOTCH2NLC, RABGGTA, PPM1M, SRSF5, EIF2AK2, ARHGEF25, ALDOC, PGRMC2, SLC29A4, RNF31, PPP2R1A, RASSF4, HMX2,
PPP2R5D, SACK1D, SNX17, BCL2L1, ADGRD1, GDI2, ANXA2, KPTN, ATP6V0E2, CARD19, VMA22, TEAD2, MIA3, ERBIN, PTPRA, POLR3H, C1orf35, WNT6, TANK, TP73, CCDC85C, HOXB13, HADH, CHID1, ZBED11,
LCK, CORO2A, UQCRQ, STAT2, HMGB3, CABIN1, SRSF2, MVK, EIF4B, SREBF2, PRDX3, SAP130, KAT2A, TOP1MT, PRSS2, HJURP, RPS27L, WBP1L, C3orf18, SH3KBP1, SRD5A1, FBLN1, MZT2A, ACTN4, EHD3,
PALM3, CHST6, SH3RF3, JRK, MAST4, ZMIZ1, STK11, EIF2AK4, MED24, FANCF, PALLD, RTL8B, EIF4G2, CHEK2, ANO8, MMP2, PCLO, VASH1, FAABTP, CAMK4, CTBP1, DRC11, B9D1, INPP4B, PLEKHG4B,
MAT2A, MRPL9, SAFB, IL11RA, PMEPA1, EEPD1, EPB41L3, CLMB, MYD88, FAH, IGSF3, MSL1, VSIG10, PHETA2, DZIP1, TPST1, EIF2B1, SPATS2, MGMT, PSMC2, CDCA8, SNPH, CAMK1, TGFB2, CCNG1,
DNAAF5, MPPE1, OPLAH, SSH3, DPYSL5, PXDN, KIF22, MAPK14, FXN, RGS19, MESD, SLC2A11, ZNF83, TUBB2A, TM7SF3, LMAN2, INPP5F, ABCC5, BRICD5, TBC1D14, DCTPP1, NPM3, BRI3BP, MISP, LRRN2,
SCGB1D1, EPHB4, HMGB1, KBTBD4, UBA1, TIAM2, KXD1, BMP1, RNF213, RBBP4, CPA5, TUBA1C, GGCX, SMIM44, PCBD1, ZNF668, TTC31, NUAK1, FTO, PBXIP1, HMG20B, CNPY3, MT1E, TREX1, KAT8,
SLC25A26, HSPB2, SLC12A5, RSU1, PSMB8, TCEAL8, TBC1D4, EMC10, MAP3K6, MYH10, PRRX2, CALU, INTS11, RPUSD3, MOGS, STN1, FCGRT, CDC42, SPC25, TMCC2, MRI1, AIG1, REPS1, CENPT, MANEAL,
RHOBTB1, LLGL1, YPEL1, CTSD, TRIM26, EPHB3, PRAF2, PRR36, PHLDB2, RNASE3, UBE2E3, CEP78, SMARCAL1, IRF2BPL, JADE2, INSIG1, FAM162A, C8orf82, CALML4, IGBP1, ECHS1, CLSTN3, ACTR5, DDIT4, SERBP1,
GPC2, EIF3B, PXMP2, STK11IP, ZKSCAN2, DPM3, UBTF, PLK2, BMPR2, SSR1, CYB561A3, GTPBP3, TAF6L, TTYH3, PRPF8, VAMP1, FECH, CZIB, HNRNPUL1, JPT2, GMPPA, THRA, AP1G2, ENHO, THTPA,
NAA40, NACC2, MPND, SS18, NDUFB7, NUDT5, TSKU, IQCE, RHOA, C6orf15, ZBTB3, PRPF6, ST13, NICN1, MED29, RBM10, MMP9, GATA4, SHPK, ZFYVE26, GPS2, CXXC1, ARPC5
